Organism: Homo sapiens
Source: Harmonizome dataset Tahoe Therapeutics Tahoe 100M Perturbation Atlas
Set type: drug perturbation
Association: gene-drug perturbation associations by differential expression of gene following drug perturbation
Measurement: gene expression by RNA-seq

Increased expression (100):
MUC6, GAPDH, TNS4, MUC5AC, CEMIP, TNFRSF10B, H1-0, KRT8, FAT1, RNF43, TRIM2, ITGA6, LDHA, VMP1, CD47, MDM2, ITPRID2, TXNIP, FTH1, GMDS, GPHN, EZR, GPRC5A, EIF4G2, PRRC2C,
NDRG1, ANXA11, CD46, ZFAND3, MYH9, ABHD17C, SETD5, FOS, ARHGAP26, ANKRD11, ACTN4, RNF145, GOLGA4, BCL2L1, EIF4B, PABPC1, KRT19, PICALM, ETS2, RBM39, ANXA2, TMED2, TMBIM6, SFPQ, SHB,
FBXW7, SPRED1, RPL3, HSD17B12, ITGB1, KRT18, MPRIP, CALM2, OGA, HUWE1, PTK2, TRIO, UBA6, EPHA2, CTBP2, PNN, YAP1, PTEN, SREK1, ARHGAP21, CTNND1, FOXJ3, ZNF292, SPRED2, PNISR,
MACF1, SREBF2, VASP, CEACAM5, CCNL1, EMP1, NUP58, GIGYF2, PPP6R3, CHD1, MGAT5, SYNCRIP, ZFP36L1, AKAP13, CENPF, MUC5B, COG5, UBE2H, PRSS3, TM9SF2, ACTR3, HNRNPDL, CDH17, TBC1D5, GSK3B

Decreased expression (100):
ATP1B1, TPT1, CD55, HSPA5, NPSR1, HSP90B1, RPS6, CANX, HSP90AA1, AHNAK, RPLP1, HSPD1, LOC112694756, MYO1E, RPL35A, RPS12, ZC3HAV1, RPS8, KLF5, SOX4, P4HA1, TPM4, TMSB10, SLC35F3, PTPRK,
TAF15, SERPINE2, GBE1, RPL13A, PCBP2, AGR2, GCC2, SLC5A3, FHIT, RPS25, RPL12, PDE4D, RPL34, RPL30, BACE2, GFPT1, RPS2, S100A6, ZBTB20, PGK1, VDAC1, AHI1, KPNB1, ALCAM, GRB10,
RIGI, IER3, SYNE2, BTG1, EPCAM, RPL7A, RNF217, CALR, LPP, CCND1, NALF1, XPOT, RPL37, TMSB4X, BCAT1, RPS13, ANTXR2, PTPRB, ZNF33A, GNAS, HDLBP, AEBP2, PNRC1, LGR4, F3,
EEF2, FTL, RTN3, HDAC2, RPS27A, CCSER1, DDIT4, MLEC, PALLD, RPL36, EIF2S2, FBXO11, PCDH9, DIAPH2, DDX60, APP, UBC, RPS27, FHL2, PTPRF, SPTBN1, EGFR, TSC22D1, RPLP0, RPS16

Set: Regorafenib_LS 180
Regorafenib perturbation in LS 180 cell line (Tahoe Therapeutics)
